CPC006 HCC515 24H-pj 34 hydrochloride-10.0
Homo sapiens, Enrichr library LINCS L1000 Chem Pert

Set type: genes differentially expressed after treatment with a drug or compound
Resource: https://clue.io/

Up-regulated or higher (23):
NPM1, YME1L1, BAZ2A, OR10J1, CCND2, TG, TM9SF1, PTPRF, COPS7B, ADAP1, CNOT6, DSN1, AMDHD2, FSD1, SULT1E1, EI24, EAF2, CEP68, ADGRE5, COPS8, CHAC1, ITGB1BP1, ENSA

Down-regulated or lower (10):
- ADSL (adenylosuccinate lyase)
- ARFRP1 (ARF related protein 1)
- BAHD1 (bromo adjacent homology domain containing 1)
- CALCB (calcitonin related polypeptide beta)
- DRD1 (dopamine receptor D1)
- GCAT (glycine C-acetyltransferase)
- PLSCR2 (phospholipid scramblase 2)
- SLC22A1 (solute carrier family 22 member 1)
- SLC29A1 (solute carrier family 29 member 1 (Augustine blood group))
- YJU2 (YJU2 splicing factor homolog)
